Organism: Homo sapiens
Source: Enrichr library Old CMAP
Set type: genes differentially expressed after treatment with a drug or compound
Resource: http://www.broadinstitute.org/cmap/

Up-regulated or higher (100):
- ANXA2P3 (annexin A2 pseudogene 3)
- TFPI (tissue factor pathway inhibitor)
- NCOA1 (nuclear receptor coactivator 1)
- ENTPD7 (ectonucleoside triphosphate diphosphohydrolase 7)
- ZNF609 (zinc finger protein 609)
- POLL (DNA polymerase lambda)
- PDGFA (platelet derived growth factor subunit A)
- PCBP4 (poly(rC) binding protein 4)
- CD209 (CD209 molecule)
- CDON (cell adhesion associated, oncogene regulated)
- STX3 (syntaxin 3)
- U2AF2 (U2 small nuclear RNA auxiliary factor 2)
- NLE1 (notchless homolog 1)
- MARCHF3
- RER1 (retention in endoplasmic reticulum sorting receptor 1)
- CNNM2 (cyclin and CBS domain divalent metal cation transport mediator 2)
- FAM50B (family with sequence similarity 50 member B)
- AP2A2 (adaptor related protein complex 2 subunit alpha 2)
- MED25 (mediator complex subunit 25)
- PTBP3 (polypyrimidine tract binding protein 3)
- RPH3A (rabphilin 3A)
- DENND2B (DENN domain containing 2B)
- CARF (calcium responsive transcription factor)
- ZNF350 (zinc finger protein 350)
- FBXO22 (F-box protein 22)
- CERS4 (ceramide synthase 4)
- UBE3B (ubiquitin protein ligase E3B)
- DSC2 (desmocollin 2)
- CFLAR (CASP8 and FADD like apoptosis regulator)
- SLC7A11 (solute carrier family 7 member 11)
- ASB1 (ankyrin repeat and SOCS box containing 1)
- STK24 (serine/threonine kinase 24)
- EHBP1L1 (EH domain binding protein 1 like 1)
- TSC22D4 (TSC22 domain family member 4)
- COPS8 (COP9 signalosome subunit 8)
- MFAP2 (microfibril associated protein 2)
- ASPHD1 (aspartate beta-hydroxylase domain containing 1)
- AP3S2 (adaptor related protein complex 3 subunit sigma 2)
- PPFIA3 (PPFI scaffold protein A3)
- PTPN21 (protein tyrosine phosphatase non-receptor type 21)
- MED18 (mediator complex subunit 18)
- ARHGAP35 (Rho GTPase activating protein 35)
- ABCB9 (ATP binding cassette subfamily B member 9)
- CAMK2G (calcium/calmodulin dependent protein kinase II gamma)
- BTG2 (BTG anti-proliferation factor 2)
- SIX1 (SIX homeobox 1)
- RAB11FIP3 (RAB11 family interacting protein 3)
- SLC23A2 (solute carrier family 23 member 2)
- PIK3CB (phosphatidylinositol-4,5-bisphosphate 3-kinase catalytic subunit beta)
- GSTT1 (glutathione S-transferase theta 1)
- PIDD1 (p53-induced death domain protein 1)
- LRRC61 (leucine rich repeat containing 61)
- CACNA1H (calcium voltage-gated channel subunit alpha1 H)
- B3GAT3 (beta-1,3-glucuronyltransferase 3)
- APLP1 (amyloid beta precursor like protein 1)
- IGFBP5 (insulin like growth factor binding protein 5)
- LDAH (lipid droplet associated hydrolase)
- TRIO (trio Rho guanine nucleotide exchange factor)
- VASH1 (vasohibin 1)
- ZNF253 (zinc finger protein 253)
- ZMYM5 (zinc finger MYM-type containing 5)
- RANBP3 (RAN binding protein 3)
- CAMK1 (calcium/calmodulin dependent protein kinase I)
- CDKL3 (cyclin dependent kinase like 3)
- NCAPH2 (non-SMC condensin II complex subunit H2)
- CELSR3 (cadherin EGF LAG seven-pass G-type receptor 3)
- KLF13 (KLF transcription factor 13)
- CLCN2 (chloride voltage-gated channel 2)
- VPREB3 (V-set pre-B cell surrogate light chain 3)
- DOC2A (double C2 domain alpha)
- SH3TC1 (SH3 domain and tetratricopeptide repeats 1)
- TBXA2R (thromboxane A2 receptor)
- ZNF35 (zinc finger protein 35)
- SUN1 (Sad1 and UNC84 domain containing 1)
- TTC38 (tetratricopeptide repeat domain 38)
- DNPEP (aspartyl aminopeptidase)
- ZNF516 (zinc finger protein 516)
- KDELR3 (KDEL endoplasmic reticulum protein retention receptor 3)
- RFPL3 (ret finger protein like 3)
- GPC1 (glypican 1)
- FAM204A (family with sequence similarity 204 member A)
- DSPP (dentin sialophosphoprotein)
- TNFRSF25 (TNF receptor superfamily member 25)
- EIF5 (eukaryotic translation initiation factor 5)
- AP5Z1 (adaptor related protein complex 5 subunit zeta 1)
- RIN2 (Ras and Rab interactor 2)
- HDAC7 (histone deacetylase 7)
- EPHA2 (EPH receptor A2)
- BAHCC1 (BAH domain and coiled-coil containing 1)
- CDK13 (cyclin dependent kinase 13)
- SLC36A1 (solute carrier family 36 member 1)
- ZNF444 (zinc finger protein 444)
- NDE1 (nudE neurodevelopment protein 1)
- SLC35A2 (solute carrier family 35 member A2)
- MAP3K12 (mitogen-activated protein kinase kinase kinase 12)
- SIX2 (SIX homeobox 2)
- EMID1 (EMI domain containing 1)
- LZTFL1 (leucine zipper transcription factor like 1)
- IGL (immunoglobulin lambda locus)
- ATP11A (ATPase phospholipid transporting 11A)

Down-regulated or lower (100):
- ABCA12 (ATP binding cassette subfamily A member 12)
- ANKFY1 (ankyrin repeat and FYVE domain containing 1)
- AP1G2 (adaptor related protein complex 1 subunit gamma 2)
- ATAT1 (alpha tubulin acetyltransferase 1)
- BAGE (B melanoma antigen)
- BEX4 (brain expressed X-linked 4)
- BGLAP (bone gamma-carboxyglutamate protein)
- CALML5 (calmodulin like 5)
- CBL (Cbl proto-oncogene)
- CCDC9 (coiled-coil domain containing 9)
- CCNK (cyclin K)
- CCT6B (chaperonin containing TCP1 subunit 6B)
- CCZ1B (CCZ1B vacuolar protein trafficking and biogenesis associated)
- CDADC1 (cytidine and dCMP deaminase domain containing 1)
- CDK20 (cyclin dependent kinase 20)
- CDR2L (cerebellar degeneration related protein 2 like)
- CENPO (centromere protein O)
- CHST12 (carbohydrate sulfotransferase 12)
- CRYBG3 (crystallin beta-gamma domain containing 3)
- CTRL (chymotrypsin like)
- CWF19L1 (CWF19 like cell cycle control factor 1)
- DUSP13B (dual specificity phosphatase 13B)
- DYNC2H1 (dynein cytoplasmic 2 heavy chain 1)
- ERN2 (endoplasmic reticulum to nucleus signaling 2)
- FCN3 (ficolin 3)
- FGF23 (fibroblast growth factor 23)
- FLNC (filamin C)
- FMOD (fibromodulin)
- FRMD1 (FERM domain containing 1)
- FURIN (furin, paired basic amino acid cleaving enzyme)
- GABPA (GA binding protein transcription factor subunit alpha)
- GABRR2 (gamma-aminobutyric acid type A receptor subunit rho2)
- GAN (gigaxonin)
- GARRE1 (granule associated Rac and RHOG effector 1)
- GNAT2 (G protein subunit alpha transducin 2)
- GNG4 (G protein subunit gamma 4)
- GSTCD (glutathione S-transferase C-terminal domain containing)
- GTF2I (general transcription factor IIi)
- HCRTR2 (hypocretin receptor 2)
- HPN (hepsin)
- HPSE (heparanase)
- HSPA1L (heat shock protein family A (Hsp70) member 1 like)
- IGFBP6 (insulin like growth factor binding protein 6)
- IL36RN (interleukin 36 receptor antagonist)
- INKA2 (inka box actin regulator 2)
- INPP1 (inositol polyphosphate-1-phosphatase)
- IP6K1 (inositol hexakisphosphate kinase 1)
- KCNMB1 (potassium calcium-activated channel subfamily M regulatory beta subunit 1)
- LAMA3 (laminin subunit alpha 3)
- LINS1 (lines homolog 1)
- LNPEP (leucyl and cystinyl aminopeptidase)
- LOC100272228
- LOC100288387
- LOC100292959
- LOC171220
- MAK (male germ cell associated kinase)
- MAL (mal, T cell differentiation protein (MAL blood group))
- MAP9 (microtubule associated protein 9)
- MBIP (MAP3K12 binding inhibitory protein 1)
- MST1R (macrophage stimulating 1 receptor)
- MUC3A (mucin 3A, cell surface associated)
- NDUFAF7 (NADH:ubiquinone oxidoreductase complex assembly factor 7)
- NFKBIE (NFKB inhibitor epsilon)
- NUP62CL (nucleoporin 62 C-terminal like)
- OR2F1 (olfactory receptor family 2 subfamily F member 1)
- PCDHB12 (protocadherin beta 12)
- PCDHGB5 (protocadherin gamma subfamily B, 5)
- PGP (phosphoglycolate phosphatase)
- PIGL (phosphatidylinositol glycan anchor biosynthesis class L)
- PIM2 (Pim-2 proto-oncogene, serine/threonine kinase)
- POLR3D (RNA polymerase III subunit D)
- PPP2R3B (protein phosphatase 2 regulatory subunit B''beta)
- PTPRG (protein tyrosine phosphatase receptor type G)
- REEP4 (receptor accessory protein 4)
- RIPK4 (receptor interacting serine/threonine kinase 4)
- RNF122 (ring finger protein 122)
- SCUBE3 (signal peptide, CUB domain and EGF like domain containing 3)
- SGCG (sarcoglycan gamma)
- SGPP1 (sphingosine-1-phosphate phosphatase 1)
- SHARPIN (SHANK associated RH domain interactor)
- SLC28A1 (solute carrier family 28 member 1)
- SNX29 (sorting nexin 29)
- SPINK1 (serine peptidase inhibitor Kazal type 1)
- SPINK5 (serine peptidase inhibitor Kazal type 5)
- SRD5A3 (steroid 5 alpha-reductase 3)
- TBKBP1 (TBK1 binding protein 1)
- TCTN2 (tectonic family member 2)
- THRAP3 (thyroid hormone receptor associated protein 3)
- TMCC2 (transmembrane and coiled-coil domain family 2)
- TMSB15A (thymosin beta 15A)
- TNFRSF17 (TNF receptor superfamily member 17)
- TPRA1 (transmembrane protein adipocyte associated 1)
- TRPC5 (transient receptor potential cation channel subfamily C member 5)
- TUBA4B (tubulin alpha 4b)
- TUBA8 (tubulin alpha 8)
- UPK3A (uroplakin 3A)
- YIF1B (Yip1 interacting factor homolog B, membrane trafficking protein)
- ZBTB22 (zinc finger and BTB domain containing 22)
- ZNF184 (zinc finger protein 184)
- ZNF211 (zinc finger protein 211)

Set: suramin sodium-7496
